Organism: Homo sapiens
Source: BioGRID ORCS
Library: CP1660 custom Cas12a-CRISPR KO library (Rebendenne, 2022) (CRISPRn, knockout, Cas12a)
Format: Pool, positive and negative selection
Genes scored: 684
Analysis: Log2 Fold Change (L2FC)
Hit criterion: Score.1 (Z-score) > 1.96 OR Score.1 (Z-score) < -1.96
Study: Rebendenne A (2022), PMID 35879413

Hits (76):
- ACE2 (angiotensin converting enzyme 2): Z-score 5.14
- AP1G1 (adaptor related protein complex 1 subunit gamma 1): Z-score 4.7
- IRF9 (interferon regulatory factor 9): Z-score 4.57
- TMPRSS2 (transmembrane serine protease 2): Z-score 4.29
- SAMHD1 (SAM and HD domain containing deoxynucleoside triphosphate triphosphohydrolase 1): Z-score 3.08
- DYRK1A (dual specificity tyrosine phosphorylation regulated kinase 1A): Z-score 2.81
- ARID2 (AT-rich interaction domain 2): Z-score 2.63
- DPM1 (dolichyl-phosphate mannosyltransferase subunit 1, catalytic): Z-score 2.57
- NBEAL2 (neurobeachin like 2): Z-score 2.28
- KDM6A (lysine demethylase 6A): Z-score 2.22
- FBXL19-AS1 (FBXL19 antisense RNA 1): Z-score 2.12
- SMARCC1 (SWI/SNF related BAF chromatin remodeling complex subunit C1): Z-score 2.11
- RIPK3 (receptor interacting serine/threonine kinase 3): Z-score 2.09
- RAB14 (RAB14, member RAS oncogene family): Z-score 2.07
- VPS52 (VPS52 subunit of GARP complex): Z-score -1.96
- RTCB (RNA 2',3'-cyclic phosphate and 5'-OH ligase): Z-score -1.99
- TRAPPC3 (trafficking protein particle complex subunit 3): Z-score -2.01
- PES1 (pescadillo ribosomal biogenesis factor 1): Z-score -2.02
- HSP90B1 (heat shock protein 90 beta family member 1): Z-score -2.02
- UQCRC1 (ubiquinol-cytochrome c reductase core protein 1): Z-score -2.03
- COG4 (component of oligomeric golgi complex 4): Z-score -2.09
- TBP (TATA-box binding protein): Z-score -2.12
- ALDOA (aldolase, fructose-bisphosphate A): Z-score -2.16
- XPO5 (exportin 5): Z-score -2.18
- ARPC3 (actin related protein 2/3 complex subunit 3): Z-score -2.22
- MESD (mesoderm development LRP chaperone): Z-score -2.25
- ARPC4 (actin related protein 2/3 complex subunit 4): Z-score -2.28
- LSM11 (LSM11, U7 small nuclear RNA associated): Z-score -2.3
- VPS39 (VPS39 subunit of HOPS complex): Z-score -2.3
- PGAM1 (phosphoglycerate mutase 1): Z-score -2.34
- PSTK (phosphoseryl-tRNA kinase): Z-score -2.35
- ARPC2 (actin related protein 2/3 complex subunit 2): Z-score -2.37
- VPS25 (vacuolar protein sorting 25 homolog): Z-score -2.38
- TAF13 (TATA-box binding protein associated factor 13): Z-score -2.4
- ATP6V1B2 (ATPase H+ transporting V1 subunit B2): Z-score -2.43
- DNLZ (DNL-type zinc finger): Z-score -2.43
- CCNH (cyclin H): Z-score -2.46
- TRNT1 (tRNA nucleotidyl transferase 1): Z-score -2.5
- TAF1C (TATA-box binding protein associated factor, RNA polymerase I subunit C): Z-score -2.55
- ATP6V1D (ATPase H+ transporting V1 subunit D): Z-score -2.6
- RGP1 (RGP1 partner of RAB6A GEF complex): Z-score -2.62
- WARS2 (tryptophanyl tRNA synthetase 2, mitochondrial): Z-score -2.65
- TXN (thioredoxin): Z-score -2.65
- PMPCB (peptidase, mitochondrial processing subunit beta): Z-score -2.66
- TBCD (tubulin folding cofactor D): Z-score -2.68
- RBMX (RNA binding motif protein X-linked): Z-score -2.73
- GTF2H2 (general transcription factor IIH subunit 2): Z-score -2.76
- SMARCA5 (SNF2 related chromatin remodeling ATPase 5): Z-score -2.81
- TEDC1 (tubulin epsilon and delta complex 1): Z-score -2.87
- MVD (mevalonate diphosphate decarboxylase): Z-score -2.87
- DNAJC11 (DnaJ heat shock protein family (Hsp40) member C11): Z-score -2.89
- VPS29 (VPS29 retromer complex component): Z-score -2.93
- TMEM41B (transmembrane protein 41B): Z-score -3.02
- ATP6V1H (ATPase H+ transporting V1 subunit H): Z-score -3.03
- HSCB (HscB mitochondrial iron-sulfur cluster cochaperone): Z-score -3.06
- NCAPG (non-SMC condensin I complex subunit G): Z-score -3.07
- VRK1 (VRK serine/threonine kinase 1): Z-score -3.07
- ASCC3 (activating signal cointegrator 1 complex subunit 3): Z-score -3.08
- SCAP (SREBF chaperone): Z-score -3.12
- PGK1 (phosphoglycerate kinase 1): Z-score -3.16
- MBTPS1 (membrane bound transcription factor peptidase, site 1): Z-score -3.21
- DDX1 (DEAD-box helicase 1): Z-score -3.33
- PYURF (PIGY upstream open reading frame): Z-score -3.37
- GFM1 (G elongation factor mitochondrial 1): Z-score -3.53
- COG3 (component of oligomeric golgi complex 3): Z-score -3.55
- ATP6V1C1 (ATPase H+ transporting V1 subunit C1): Z-score -3.77
- CTC1 (CST telomere replication complex component 1): Z-score -3.9
- TOP3A (DNA topoisomerase III alpha): Z-score -3.94
- RAD54L2 (RAD54 like 2): Z-score -3.96
- GPX4 (glutathione peroxidase 4): Z-score -3.97
- CMPK1 (cytidine/uridine monophosphate kinase 1): Z-score -3.99
- RIC1 (RIC1 partner of RAB6A GEF complex): Z-score -4.11
- RPP21 (ribonuclease P subunit p21): Z-score -4.12
- METTL14 (methyltransferase 14, N6-adenosine-methyltransferase non-catalytic subunit): Z-score -4.12
- DNAAF10 (dynein axonemal assembly factor 10): Z-score -4.56
- CHORDC1 (cysteine and histidine rich domain containing 1): Z-score -4.75

Screen: Increased/decreased resistance to virus in Calu-3, Virus: SARS-CoV-2 ( isolate BetaCoV/France/ IDF0372/2020) 0.005 MOI
A  secondary CRISPR knockout screen using a custom Cas12a-CRISPR KO library (CP1660 ) was carried out in Calu-3 cells exposed to the SARS-CoV-2 isolate BetaCoV/France/IDF0372/2020.  Secondary screens identified enriched proviral gene hits (positive scores) and depleted antiviral gene hits (negative scores) and validated the genome-wide screens.
Cells: Calu-3 (Lung Adenocarcinoma Cell Line)
Setup: Virus Exposure, 13 Days, Virus: SARS-CoV-2 ( isolate BetaCoV/France/ IDF0372/2020) 0.005 MOI
Phenotype: response to virus
